GSE158438_4_v_9_lenalidomide_human
Homo sapiens, Harmonizome dataset RummaGEO Drug Perturbation Signatures

blood cells cd8pos pd 1pos day 0 cd3pos untreated subject vs blood cells cd8pos pd day 7 cd3pos one week lenalidomide subject (RummaGEO, )

Study: GSE158438
Link: https://rummageo.com/term-search?q=GSE158438
Set type: drug perturbation
Association: gene-drug perturbation associations by differential expression of gene following drug perturbation
Measurement: gene expression by RNA-seq

Increased expression (1):
- OR52P1 (olfactory receptor family 52 subfamily P member 1 (gene/pseudogene))
